A549 CLEVUDINE 1ΜM 24H
Homo sapiens, Enrichr library Sciplex Drug Perturbation Signatures 2025

Set type: genes differentially expressed after treatment with a drug or compound
Resource: https://jaspar.elixir.no/

Up-regulated or higher (500):
ABCA3, ABCC2, ABHD12, ABL2, ABTB3, ACBD6, ADAM15, ADGRV1, ADISSP, AFDN, AGR2, AK3, AKR1B10, AKR1C1, AKR1C2, AKR1C3, ALCAM, ALDH1A1, ALDH3A1, ANKLE2, ANKRD11, ANKRD23, ANKRD28, ANO5, ANO6,
AOPEP, ARF1, ARHGAP1, ARHGDIA, ARID5B, ASB7, ASF1B, ASH1L, ASTN2, ATAD1, ATAD2, ATAD5, ATF6, ATG2A, ATG9A, ATL3, ATM, ATP2B1, ATP8B1, ATP9A, B4GALT5, BASP1, BAZ1A, BAZ2A, BCLAF1,
BHLHE40, BLTP2, BLTP3B, BRD3, BRIP1, BTBD7, CA12, CACNA2D1, CALD1, CALR, CANX, CAPNS1, CAV1, CCDC142, CCDC88A, CCNF, CCT3, CCT7, CD59, CD81, CDC25B, CDC5L, CDH2, CDK12, CEACAM6,
CELSR1, CENPF, CENPP, CEP104, CEP112, CFH, CHD1, CHLSN, CHSY1, CIZ1, CKAP4, CLDN2, CLN6, CLPTM1, COL4A5, CORO2A, COX4I1, COX5B, COX6A1, COX6B1, CPEB4, CRIM1, CST3, CTNNB1, CYB561A3,
CYB5B, CYBA, CYTH3, DCAF7, DCBLD2, DCP2, DEGS1, DEPDC1B, DHCR7, DHDDS, DIAPH2, DIP2B, DKK1, DLG1, DLGAP5, DNM1, DNMBP, DOCK10, DSPP, DST, DSTN, DTNB, DUT, E2F3, EARS2,
ECE1, ECHS1, ECI1, EEF1D, EEPD1, EFNA5, EIF3B, EIF4B, EIF4G3, EIF5B, ELMO1, EMC10, ENO1, ENOX2, ERC2, ERO1A, EXOC4, EYA3, FAF1, FAM13A, FANCI, FARP2, FASN, FBH1, FBL,
FBXO17, FCHO2, FGD6, FITM2, FKBP15, FKBP5, FLNB, FLVCR1, FN1, FNDC3B, FRK, FTH1, FTL, FUS, GAPDH, GCNT2, GDI2, GGA2, GIGYF2, GINS1, GMCL1, GNB1, GNE, GNPNAT1, GOLGA3,
GPATCH4, GPC6, GPD2, GPR137, GPS1, GPX2, GRB2, GSTP1, GTF2E2, GTF3C3, GYS1, H1-3, H2AZ1, HACD3, HADHA, HLA-E, HMGB1, HNF1A, HNF4G, HSP90B1, HSPA5, HSPB1, HSPD1, IL6R, IL6ST,
INTS9, INVS, IPO5, IPO9, IQGAP1, IRS1, ITGA6, ITGB4, KCMF1, KDELR1, KDM2A, KIF20B, KIF2C, KIF4A, KIF5B, KPNB1, KRT18, KRT19, KRT8, KTN1, KYNU, LARGE1, LARS2, LASP1, LATS2,
LIN9, LOC112694756, LPAR1, LRIF1, LRP11, LRP6, LRP8, LSM8, MACF1, MANBA, MAP2K1, MAP3K3, MAP4K4, MAP4K5, MAP7, MARCKS, MBNL1, MCM4, MED13L, MEIS2, METTL15, MFSD12, MGST1, MICOS13, MICU1,
MKI67, MKLN1, MMS22L, MPRIP, MRE11, MRPL19, MRPL30, MRPS34, MSH3, MUC5AC, MUSK, MVP, MYBL2, MYL6, MYO1E, MYO9B, MZT2B, NAP1L1, NAP1L4, NAT8, NCAPD2, NDUFS1, NEIL3, NEO1, NHP2,
NOLC1, NOP58, NOVA1, NR2C2, NRCAM, NSD1, NT5DC2, NUBP2, NUCB1, NUCKS1, NUDCD3, NUP153, NUP62, ODR4, OGDH, ORAI2, OS9, OSBPL10, OSBPL8, OSMR, OST4, P4HB, PA2G4, PABPC1, PACS1,
PAK4, PAN3, PBRM1, PCM1, PCYOX1, PDE4B, PDGFRL, PDIA5, PDIA6, PDPR, PFN1, PHC2, PHKA1, PHPT1, PKM, PLCH1, PLEC, PLOD1, PLOD3, PLPP1, PLS1, POLA2, POLR2L, PPIB, PPIG,
PPP2R1B, PPP4R3B, PPT1, PRDX4, PRELID1, PRKDC, PSMA7, PSMC5, PSMD8, PTMA, PTPN3, PUS7, PYGB, QSER1, RAB10, RAB3B, RACGAP1, RAD52, RALA, RAP1B, RBM10, RBM25, REXO2, RFX7, RND3,
RNF103-CHMP3, RNF111, RNF170, RNF24, RNF38, RNF43, RPL13A, RPL19, RPL26, RPL28, RPL30, RPL31, RPL32, RPL7A, RPL8, RPLP1, RPS12, RPS15, RPS16, RPS19, RPS20, RPS24, RPS29, RPS3, RRBP1,
RREB1, RRP12, RRP7A, RSL1D1, RTF2, RTN4, S100A10, S100A11, S100A4, SCAF11, SCAPER, SDCCAG8, SEC14L1, SERGEF, SERP1, SET, SETD3, SFT2D2, SFTPA2, SH2D4A, SH3RF2, SHMT1, SHTN1, SLC12A2, SLC25A15,
SLC25A29, SLC26A11, SLC2A1, SLC35A4, SLC35B4, SLC38A9, SLC43A2, SLC4A2, SLC5A6, SLC75A1, SLF1, SLF2, SMARCD1, SMC4, SNX5, SOAT1, SON, SPAST, SPTAN1, SPTBN1, SPTLC2, SRGAP2, SS18L1, ST3GAL1, STRN3,
STT3A, STT3B, SUGP2, SUMF2, SUPT5H, SYNE2, TAGLN2, TASOR2, TCP1, TENT4B, TET3, TIAL1, TKT, TLE3, TM2D1, TMCC1, TMEM120B, TMEM165, TMEM245, TMEM41A, TMEM44, TMEM51, TMTC3, TMUB2, TNFAIP8,
TNIK, TNKS, TOP2A, TPM3, TRAP1, TRIM16, TRIM56, TSPAN3, TUBA1B, TUBA1C, TUFM, UBAP1, UBB, UBE2J1, UBE3D, UBL4A, UBXN4, UEVLD, USP12, USP14, USP37, USP53, VAV3, VPS72, VTN,
WDR44, WDR70, WDR76, WDR82, WWC2, WWTR1, XRCC5, YIPF5, YME1L1, YTHDF2, YWHAB, YWHAE, YY1, ZBTB20, ZC3H13, ZDHHC20, ZFAND4, ZFAND6, ZFHX3, ZMYND8, ZNF146, ZNF235, ZNF407, ZNF704, ZNF787

Down-regulated or lower (499):
ABCB7, ABCC1, ABCC3, ABCC4, ACSL3, ACTN4, ADCY8, AGAP1, AGO2, AKAP13, AKAP9, AKIRIN1, AKT3, ANKRD17, ANKRD26, ANKRD27, ANXA4, APPBP2, APPL2, AQR, ARHGAP12, ARHGAP26, ARHGEF11, ARHGEF28, ARID1B,
ARID2, ARID4B, ARL15, ARSD, ASAP1, ATE1, ATG7, ATP2A2, ATP5F1B, ATXN1, ATXN3, AUTS2, B4GALT4, BABAM2, BAZ2B, BCAR3, BCL2L1, BCL7C, BICC1, BIRC6, BMERB1, BMPR1A, BMPR1B, BOD1L1, BPTF,
BRD10, BRD4, C2CD5, CACNA1D, CAPN2, CASP8AP2, CBFB, CBX5, CCDC57, CCDC92, CCNI, CCNY, CDC42BPB, CDK13, CDR2, CDS2, CEMIP2, CEP135, CEPT1, CFLAR, CHD6, CHD8, CHD9, CHGB, CKS2,
CLASRP, CNKSR2, CNKSR3, CNNM1, CNNM2, CNOT4, CNTN1, CNTNAP3, COA1, COASY, COPA, COPS3, CP, CPSF7, CREBBP, CREM, CRK, CRTC3, CSDE1, CSGALNACT1, CUX1, CXADR, CYP24A1, CYP4F11, DAZAP2,
DDB1, DDX17, DDX46, DDX52, DDX55, DENND4A, DENND4C, DGKD, DMXL1, DNAH14, DNASE1, DOCK1, DOCK5, DPYD, DPYSL2, DSCAM, DUSP4, DYM, DYNC1H1, EBF1, ECPAS, EFTUD2, EGFR, EHBP1, EIF2AK4,
ELOVL5, ELP4, EML2, EP300, EPB41, EPB41L4A, EPC1, EPS8, ERBIN, ETF1, ETFA, EXOC6B, EYA4, EZH2, EZR, FAF2, FAM107B, FAM135A, FAM222B, FANCA, FANCC, FBXL17, FBXL20, FBXW7, FCGBP,
FDFT1, FGB, FGF13, FMNL2, FNBP1, FNDC3A, FOXO1, FRMD3, GAREM1, GBE1, GFPT1, GLG1, GLIS3, GNA12, GNAS, GOLGA4, GPATCH8, GPCPD1, GPR39, GPRC5A, GRAMD1A, GRAMD1B, GRIN2D, GTF2IRD2B, H2AZ2,
HDAC8, HEATR5A, HERC4, HIF1A, HIP1, HIPK2, HSP90AA1, IER3, IL15, ILRUN, INTS8, IPO11, IQGAP2, ITPR2, ITSN2, JDP2, JUP, KANK1, KANSL2, KARS1, KCNT2, KDM3B, KHDC4, KIAA0232, KIF3B,
KIFC3, KLHDC4, KMT2C, KMT2D, KMT5B, KNTC1, KPNA6, KRT81, KSR1, LATS1, LDHB, LGSN, LIMCH1, LIPH, LMAN2, LPGAT1, LRBA, LRPPRC, LSM14A, LUC7L3, LYPLA1, M6PR, MACROD2, MACROH2A1, MAN2A1,
MAP3K13, MAP3K14, MAP3K2, MAP3K9, MAST4, MAVS, MBD5, MBTD1, MCFD2, MECP2, MEGF8, MGLL, MIB1, MINDY2, MON2, MSI2, MTCH2, MTDH, MTUS1, MYO18A, MYO1B, MYO1D, MYO6, MYO9A, N4BP2L2,
NBEA, NCEH1, NCOA2, NCOA3, NECTIN2, NEDD4, NEK7, NF1, NFAT5, NFX1, NINL, NKTR, NLK, NLN, NMT1, NPLOC4, NPM1, NR1D2, NRAS, NRG1, NRP1, NUAK1, NUP160, OPHN1, OSBPL9,
OSGIN2, OXSR1, P3H2, P3H4, PALLD, PALS2, PBX1, PCED1B, PCNX1, PDE3A, PDE4D, PDE8A, PDXDC1, PDXK, PER2, PFKFB3, PHACTR2, PHF21A, PI4KB, PICALM, PIF1, PIGB, PITPNA, PITPNB, PKP4,
PLAUR, PLCB4, PLD5, PLEKHH2, POC1B, POU2F1, PPHLN1, PPP1R12A, PPP1R9A, PPP2R5E, PPP4R3A, PRG2, PRKCSH, PRKD1, PRPF38B, PRPF8, PRR14L, PSMD1, PSME3IP1, PSME4, PTBP3, PTGR1, PTK2, PTP4A1, PTPN12,
PTPN4, PTPRA, PTPRG, PTPRJ, PTPRK, PTPRM, PUM1, QRICH1, R3HDM1, R3HDM2, RAB1A, RAB3GAP1, RAB6A, RABAC1, RACK1, RAD23B, RAD51B, RALGAPA2, RAPH1, RARS1, RASSF3, RBFOX2, RBFOX3, RBM39, RBM47,
RBMX, RCOR1, RERE, RHEB, RHPN2, RIOK3, RMND5A, RNASE3, RNF138, RNF19A, RNF213, RNF216, ROBO1, ROCK2, RPAP2, RPS6KA3, RPS7, RPTOR, SBNO1, SCAF1, SCFD2, SEMA3C, SESTD1, SETBP1, SETD5,
SF3B2, SFXN5, SGMS1, SH3KBP1, SHANK2, SINHCAF, SIPA1L3, SLC22A3, SLC23A1, SLC30A6, SMAD2, SMAD3, SMC6, SMIM14, SMURF2, SND1, SNRNP200, SNRNP70, SNTB2, SNX14, SPAG9, SPPL2A, SQSTM1, SREBF2, SREK1,
SRGAP1, SRRM1, SRSF4, SSH2, SSR2, SSR4, STK24, STOX2, SUCLA2, SUMF1, SVIL, SYNE1, SYNRG, TACC2, TANC1, TAOK1, TBC1D8, TBL1XR1, TCERG1, TCP11L1, TFDP2, TFPI, TGIF1, THRAP3, THSD4,
THSD7A, TM9SF3, TMC7, TMEM135, TMEM164, TMOD3, TNFRSF10B, TNFSF15, TNPO1, TNPO3, TNRC6B, TNS3, TNS4, TOP6BL, TP53, TP63, TPCN1, TPGS2, TPM1, TPM2, TPST1, TRAF3, TRAPPC9, TRIM37, TRIO,
TRIP12, TRNP1, TRPC1, TRRAP, TSG101, TTC17, TTC19, TTC28, TTLL10, UBA2, UBAP2, UBE2E2, UBE2G1, UBTF, ULK2, UNK, URI1, USP34, USP36, USP47, USP9X, UTP6, UTRN, VCL, VMP1,
VPS13B, VPS29, VPS54, VTI1A, WASHC4, WDR20, WDR43, WTAP, WWC1, XIAP, YAF2, YWHAQ, ZBTB1, ZCCHC7, ZFAND3, ZFP64, ZNF277, ZNF331, ZNF367, ZNF518A, ZNF644, ZNRF3, ZSWIM5, ZSWIM6
